# CPC008 HEPG2 6H-BRD-K01896723-10.0

Organism: Homo sapiens
Source: Enrichr library LINCS L1000 Chem Pert
Set type: genes differentially expressed after treatment with a drug or compound
Resource: https://clue.io/

Up-regulated or higher (82):
ABI2, ADCY9, ALMS1, ANXA2P2, APAF1, ARHGAP19, ARHGAP22, ASS1, ATP6V0A1, BCKDHB, BEGAIN, C2CD2L, CADM4, CALCRL, CBLL1, CDK10, CIB2, CLCNKB, COL4A3, COPZ1, COX7C, CPSF7, CROCCP3, DECR2, DICER1,
DOCK2, DRD1, ECEL1, EID1, EPS8L2, ERC2-IT1, FEN1, GJB3, IGF2R, IGFALS, IGHM, INF2, ITGA2B, ITGA8, KARS1, KAZALD1, KAZN, KCNK15, KCNQ1, KRT31, LDB3, LETM1, LIMK2, MAGOHB, MLN,
NCAM1, NKAPD1, NPY, NR0B1, NR0B2, NR3C1, NR3C2, NR4A2, NSUN6, NTRK2, PHC1, PPP1R13L, PPP1R7, PRAMEF11, PROM1, PRPF18, PTMA, PTPRC, RGS9, RIPK4, RIPOR1, SCRN1, SHTN1, TAFAZZIN, TCF3,
TCP11L1, TGFB2, TOR1AIP1, XK, ZBTB24, ZNF512B, ZNF83

Down-regulated or lower (224):
COPS7A, GNAI3, CRY2, ABLIM1, COQ8A, SORBS3, C5, SLC3A2, AQP4, PODXL, PLXDC1, GABBR2, RPL31, AKAP13, KLHL21, BAG4, ATP6AP2, DYNLT1, HLA-C, SMNDC1, RPL18, MYL9, RXYLT1, DNAJA3, STAT3,
NREP, PLS3, SPAG7, CNTLN, CASP3, RFPL2, CPSF1, HAND2, C11orf24, HERC4, DNM1, SLC35E2A, EXTL3, DNAJC1, RNASEH2A, CLEC16A, LPGAT1, A1CF, HTATSF1, SIKE1, CTF1, BHMT2, SPPL2B, ARL4D, CCND3,
SRGN, PLP1, DEPDC5, EML3, NNT, ARHGAP32, GRAMD1C, DOC2B, SNAPC3, SGCB, COL9A2, CRISP3, FCER1G, CLN3, FLNB, ADAR, JPT2, MELK, DAXX, SLC22A1, OXA1L, FTCD, FUCA1, GPATCH2, SLC29A1,
AOAH, BAD, DCLK2, HROB, URI1, ABCD2, ANKRA2, FPR3, CBR3, GDI2, CYLD, CTSD, SKIC2, SOX11, CYP4A11, DAP, AIP, AKT3, RAC2, STAT5B, AHR, CENPC, CHI3L1, CSTF1, HDGFL3,
PSMD2, PLEKHH3, PLSCR2, DMAC2L, APOE, CTRL, CASP6, HIF1AN, ANKRD36BP2, SLC30A10, NPEPL1, CHIC2, CD163, SQLE, ARHGAP25, COL5A1, DNASE1L1, DPF2, CA4, ANKRD12, BTG3, SLC25A14, SSTR3, CADM4, FOXJ2,
CNIH1, FBXL12, NMT1, PYCR1, NUP93, BMAL2, POLR2J, DNALI1, ABCF1, JADE2, KIF14, HDAC6, PLSCR4, BNIP3L, ERC2, ARHGAP28, PTK2B, ATG9A, INPP1, MAP2K5, ENTREP3, FBXW2, GJB1, SOD2, B3GALNT1,
FDFT1, SPINK2, BNC2, SH3BP5, SRC, GZMB, TMEM97, CD81, DCAF8, CLDN11, RPN1, PCM1, CCN2, CROCC, GNAS, HBS1L, RHOV, SPN, CCKBR, TSR3, ELAC1, ATP8B4, ADAMTSL3, HIKESHI, CD180,
BACH1, FUBP3, GRIK1, ARG2, CRB1, SRPK3, GOLGA2, AUP1, CCNL1, EGFR, EED, DHRS9, BSPRY, CLPTM1, GUCA1A, PLXNA1, GABRB2, OGFOD3, TMCO1, HOXD10, CNOT4, EP300, JMJD6, HEG1, CALU,
HR, AMIGO2, CPD, GK, COL4A6, ACO2, MNAT1, CREB3L1, KAT6A, EXOC3, ICAM1, ICAM3, AMDHD2, USP14, HSPH1, SLC38A6, SPR, ANGPTL2, CYP27B1, CAPRIN1, STUB1, HFE, ARSB, GYG2
